Organism: Homo sapiens
Source: Harmonizome dataset NIBR DRUG-seq U2OS MoA Box Gene Expression Profiles
Set type: drug perturbation
Association: gene-drug perturbation associations by differential expression of gene following drug perturbation
Measurement: gene expression by RNA-seq

Increased expression (117):
GAPDH, SNRPB, TRMT112, HSPB1, PFN1, SLC52A2, PHPT1, RHOG, TBCB, EIF5AL1, MZT2B, LMNA, MZT2A, CAVIN1, PPIB, TXNRD2, RPL18, TMEM109, TAGLN2, ETHE1, FKBP2, AURKAIP1, COX8A, BIN1, HSD17B10,
PSMD3, SLC3A2, MTLN, MRPL12, GNB2, NDUFA3, PSMB5, GPC1, KRT81, MAP7D1, MYDGF, PCBD1, HYAL2, EIF3G, GADD45GIP1, POLR2F, PLEKHG3, CCNI, C19orf33, SSNA1, GUK1, TMEM147, BOP1, BLVRB, MRPL13,
GAMT, BAX, GRINA, RPL8, MCM4, TUBB, DNLZ, CD320, PSMD12, HMGA1, GPS1, ATP5F1D, WDR46, PHLDA3, INTS11, TUFM, APRT, NOC4L, FSTL3, LSM7, SCO2, ADRM1, TKT, PPDPF, RPS27,
RBM38, UNC13D, RPS5, KRT8, HCFC1R1, PPP4C, PRR11, SRMS, NDUFS8, TRAF7, CENPM, PKMYT1, SCAND1, ACTN4, IDH3G, PYCR1, SLC2A13, CLPTM1, MVD, VPS4A, CALR, SLC25A39, CDC37, SEC61A1, AP2S1,
PTOV1, NDUFB10, EDF1, TMEM9, CLIC1, CCDC85B, YDJC, CSNK2B, UQCC3, TNFRSF12A, CORO7-PAM16, HTRA2, COX6B1, SERF2, RANGAP1, MRPL30, FAM50A

Decreased expression (158):
TPM1 SRP14 RPS12 RPS27A RPS4X RPS23 ATP6AP2 COMMD6 ARL6IP5 RAN RPL23 RPL23A FTH1 RPL27A RPS20 PCLAF TOMM7 TAF7 SRSF2 ZMYM4 NPC2 HERPUD1 RPL30 SELENOK RPL12
PHLDB2 RPS17 PSMA1 CALM2 CAPN2 MGST1 FSTL1 RPS8 RPS3A ANXA5 PPOX SEC61A2 UBE2E3 PBK PGK1 TRAM1 NUDT11 PPA1 ERBIN RNF141 RPL9 NDUFA10 YWHAQ UQCRQ RTN4
MELK ZNF268 CASP4 CAPZA1 NPM1 RPL34 RPL6 LDHB HMGN3 ZNHIT3 SDHD BLOC1S5 SLC20A1 MTHFD2 DYNLL1 CHMP2B RBM28 VDAC1 SKP1 MRFAP1 SLC38A2 PPP1CC CCDC34 RPL7 EEF1A1
CPSF3 RRM2 RIMKLB ELOVL6 LMCD1 U2SURP CNBP TYW2 ATP5F1B RTCB XPO1 HNRNPA1 ORC6 IFT57 MAGEA1 BET1 MAGEA12 UGP2 ATP6V1D RPL5 XRCC5 DBF4 TPT1 TK2 SMC6
OXCT1 SRSF3 RNF11 WASHC5 NEK2 FAM222B C14orf119 KTN1 CLNS1A IGFBP5 USP1 DDX17 KNSTRN CAP1 GNL3 MEF2A ARPP19 RNASE7 BCAS2 RAD54L CDKN1B ZBTB25 SRFBP1 RAD21 MTPN
CDC23 PDIA6 NUF2 SMARCA5 CCNG1 ABCE1 SPTLC1 PPP2CA MRPS23 LSM5 SAV1 CCDC142 YY1AP1 PON2 HDHD2 KIF4A RNF115 SF1 COX6C NDN RBBP8 IGBP1 FGF23 TUBA1A SND1
EIF4G2 MTFR1 B2M RPL11 STAM2 RXYLT1 TSPYL5 CTBP2

Gene set: AE-72-UP91_0.1uM
Dose=0.1uM, 6-Chloro-2-hydroxy-N-methoxy-N-methyl-3-{2-[(R)-1-((2R,5R)-5-methyl-tetrahydro-furan-2-yl)-propylamino]-3,4-dioxo-cyclobut-1-enylamino}-benzene sulfonamide, Chemokine CXCR2 (IL-8 beta Receptor) Antagonists targeting CXCR2 (Novartis, 44629060)
Link: https://pubchem.ncbi.nlm.nih.gov/compound/44629060
